Organism: Homo sapiens
Source: Harmonizome dataset LINCS L1000 CMAP Signatures of Differentially Expressed Genes for Small Molecules
Set type: small molecule perturbation
Association: gene-small molecule associations by differential expression of gene following small molecule perturbation
Measurement: gene expression by L1000 assay

Increased expression (73):
- 1060P11.3
- ACKR3 (atypical chemokine receptor 3)
- ADGRL2 (adhesion G protein-coupled receptor L2)
- ANXA1 (annexin A1)
- ARMCX1 (armadillo repeat containing X-linked 1)
- ATF3 (activating transcription factor 3)
- CASP1 (caspase 1)
- CAV1 (caveolin 1)
- CDH1 (cadherin 1)
- CEACAM6 (CEA cell adhesion molecule 6)
- CES1 (carboxylesterase 1)
- COL6A2 (collagen type VI alpha 2 chain)
- CRABP1 (cellular retinoic acid binding protein 1)
- CRABP2 (cellular retinoic acid binding protein 2)
- CYP1B1 (cytochrome P450 family 1 subfamily B member 1)
- CYRIA (CYFIP related Rac1 interactor A)
- DPYD (dihydropyrimidine dehydrogenase)
- DUSP6 (dual specificity phosphatase 6)
- EGR1 (early growth response 1)
- EPHX1 (epoxide hydrolase 1)
- FOS (Fos proto-oncogene, AP-1 transcription factor subunit)
- FOSB (FosB proto-oncogene, AP-1 transcription factor subunit)
- FOSL2 (FOS like 2, AP-1 transcription factor subunit)
- G0S2 (G0/G1 switch 2)
- GABRP (gamma-aminobutyric acid type A receptor subunit pi)
- GADD45A (growth arrest and DNA damage inducible alpha)
- GADD45B (growth arrest and DNA damage inducible beta)
- GULP1 (GULP PTB domain containing engulfment adaptor 1)
- HBB (hemoglobin subunit beta)
- HCAR3 (hydroxycarboxylic acid receptor 3)
- HES1 (hes family bHLH transcription factor 1)
- HLA-DQA1 (major histocompatibility complex, class II, DQ alpha 1)
- IFI16 (interferon gamma inducible protein 16)
- IGFBP5 (insulin like growth factor binding protein 5)
- IGL (immunoglobulin lambda locus)
- IGLL3P (immunoglobulin lambda like polypeptide 3, pseudogene)
- ITGA4 (integrin subunit alpha 4)
- JCHAIN (joining chain of multimeric IgA and IgM)
- JUN (Jun proto-oncogene, AP-1 transcription factor subunit)
- JUNB (JunB proto-oncogene, AP-1 transcription factor subunit)
- KLF10 (KLF transcription factor 10)
- KRT15 (keratin 15)
- KRT19 (keratin 19)
- KRT4 (keratin 4)
- LPAR6 (lysophosphatidic acid receptor 6)
- MAFF (MAF bZIP transcription factor F)
- MAPT (microtubule associated protein tau)
- MATN2 (matrilin 2)
- MSX1 (msh homeobox 1)
- NIBAN1 (niban apoptosis regulator 1)
- NLGN4X (neuroligin 4 X-linked)
- PRR15L (proline rich 15 like)
- S100A8 (S100 calcium binding protein A8)
- S100A9 (S100 calcium binding protein A9)
- SCPEP1 (serine carboxypeptidase 1)
- SELENBP1 (selenium binding protein 1)
- SEMA3C (semaphorin 3C)
- SERPINB2 (serpin family B member 2)
- SNAI2 (snail family transcriptional repressor 2)
- STC1 (stanniocalcin 1)
- STEAP3 (STEAP3 metalloreductase)
- SUSD4 (sushi domain containing 4)
- TACSTD2 (tumor associated calcium signal transducer 2)
- TCF7L1 (transcription factor 7 like 1)
- TFPI2 (tissue factor pathway inhibitor 2)
- TMEM158 (transmembrane protein 158)
- TMEM255A (transmembrane protein 255A)
- TRIM2 (tripartite motif containing 2)
- TSPAN7 (tetraspanin 7)
- VTCN1 (V-set domain containing T cell activation inhibitor 1)
- WNT5A (Wnt family member 5A)
- ZFP36 (ZFP36 zinc finger CCCH-type)
- ZFP36L2 (ZFP36 like 2 zinc finger CCCH-type)

Decreased expression (37):
YTHDF1 PRKAR1A STX16 WSB2 SLC30A1 SPINK2 SCARB2 PAWR DDX17 POLG2 CRIP1 C6orf62 CD59 PTP4A1 ERBB3 PRKCZ SLC27A2 MAP7 FOLR1 EMX2 SYNGR3 ICA1 CTTN TCF4 ARPC5
CDC42 UGCG RGS5 CRK NNMT PPFIA1 ABHD2 EIF4B ZKSCAN1 ALCAM UBE2S ACTA2

Gene list: BRD-K98824517_-666_HEPG2_6.0_h_10.0_um
